Organism: Mus musculus (genes given as human orthologs)
Source: ChEA3 benchmark signatures
Content: genes that go up after a single transcription factor is knocked out, knocked down or overexpressed (GEO study)

Genes (178):
ACP5 ADAM9 AKR1B10 ALKBH6 ANTXR2 ANXA1 ARL2BP AS3MT ATOX1 BCKDHB BET1L BHLHE41 BTLA CAPNS1 CCR5 CD200 CD36 CD69 CD72 CDC26 CECR2 CENPH CENPU CEP192 CEP78
CIART CKS2 CLCN5 CNIH2 COPG2 CTSE CXCR4 CYB5R3 CYP39A1 DCPS DDIT4 DDX50 DMXL1 DNAH8 DPY19L4 DRAM2 EID3 ELAC1 EMB ENO1 ENTPD1 EPM2AIP1 ERGIC1 FAABTP FAHD1
FHL3 FKBP5 FMR1 GBP2 GDPD3 GKAP1 GLO1 GNAQ GPRC5B GTF2A2 H1-2 H4C6 H4C9 HERC6 HMGN3 HS3ST1 IFIT3 INTS2 JCHAIN LAGE3 LCORL LEPROTL1 LILRA6 LYPLA1 MAGOHB
MAP3K5 MARCKS MBLAC2 MIR103A2 MIR15A MIR186 MIR19A MIR20A MIR302B MIR32 MIR374B MIR505 MNDA MOSPD1 MOSPD2 MRPL17 MRPS10 MRPS26 MTX2 NFAM1 NIBAN3 NOD1 NUTF2 NXPE2 NXT2
OSER1 PCP4 PDCD4 PDPR PEX1 PEX7 PHF23 PIK3IP1 PIP5K1B PLGRKT PNPLA2 PPIH PRAF2 PRIMPOL PRMT1 PTGER4 PTMS PTPN14 PTPN22 PXDC1 REXO2 RNF169 RNU12 RRP1B S1PR3
SCARNA8 SEPSECS SESN1 SFT2D3 SGK3 SLA SLC10A7 SLC15A2 SLC16A7 SLC25A2 SLC25A53 SLC9C1 SMC6 SNORA19 SNORA21 SNORA24 SNORA2B SNORA69 SNORD15B SNORD52 SNORD58B SNORD68 SNORD73B SNRPA1 SNRPB2
SPATA24 SSR2 ST6GALNAC1 ST6GALNAC2 SURF4 SYMPK TAF10 TECR TEX38 TLR6 TM2D1 TMEM106B TMX4 TNFSF10 TRMT10B TSC22D3 TSGA13 TTLL1 TUBG1 TYW5 UCK2 USP3 VCL XIST XPNPEP3
ZFP1 ZFP36L2 ZNF483

Experiment: IRF8 KO MOUSE GSE24972 CREEDSID GENE 2998 UP
